RP11-195F19.9-ASO_G0230074_07-DEGs
Homo sapiens, Enrichr library FANTOM6 lncRNA KD DEGs

Set type: genes differentially expressed after knockdown, knockout, mutation or overexpression of the named gene
Resource: https://fantom.gsc.riken.jp/6/

Up-regulated or higher (44):
- MIR193BHG (MIR193b-365a host gene)
- CCDC9B (coiled-coil domain containing 9B)
- MIR155HG (MIR155 host gene)
- S100A3 (S100 calcium binding protein A3)
- PGGHG (protein-glucosylgalactosylhydroxylysine glucosidase)
- HOXA9 (homeobox A9)
- SNHG5 (small nucleolar RNA host gene 5)
- HOXA13 (homeobox A13)
- FOXL2NB (FOXL2 neighbor)
- CHAC1 (ChaC glutathione specific gamma-glutamylcyclotransferase 1)
- TUBG2 (tubulin gamma 2)
- NAPRT (nicotinate phosphoribosyltransferase)
- HOXA6 (homeobox A6)
- LMO7-AS1 (LMO7 antisense RNA 1)
- SGIP1 (SH3GL interacting endocytic adaptor 1)
- MIR3912 (microRNA 3912)
- C16orf86 (chromosome 16 open reading frame 86)
- RCOR2 (REST corepressor 2)
- HOTAIR (HOX transcript antisense RNA)
- MIR100HG (mir-100-let-7a-2-mir-125b-1 cluster host gene)
- EML6 (EMAP like 6)
- LPAR3 (lysophosphatidic acid receptor 3)
- CCDC74A (coiled-coil domain containing 74A)
- DDIT4 (DNA damage inducible transcript 4)
- XPC (XPC complex subunit, DNA damage recognition and repair factor)
- MICOS10-NBL1 (MICOS10-NBL1 readthrough)
- JUP (junction plakoglobin)
- BAIAP2L1 (BAR/IMD domain containing adaptor protein 2 like 1)
- MIR222 (microRNA 222)
- C12orf57 (chromosome 12 open reading frame 57)
- PPP3CA-DT (PPP3CA divergent transcript)
- IGF2 (insulin like growth factor 2)
- AMIGO2 (adhesion molecule with Ig like domain 2)
- CCDC74B (coiled-coil domain containing 74B)
- FABP4 (fatty acid binding protein 4)
- GAS5 (growth arrest specific 5)
- FIBCD1 (fibrinogen C domain containing 1)
- DGCR8 (DGCR8 microprocessor complex subunit)
- TMEM35A (transmembrane protein 35A)
- MAP1LC3A (microtubule associated protein 1 light chain 3 alpha)
- TSHZ1 (teashirt zinc finger homeobox 1)
- COLEC10 (collectin subfamily member 10)
- EIF4A2 (eukaryotic translation initiation factor 4A2)
- KANTR (KANTR integral membrane protein)

Down-regulated or lower (186):
ACP3, ACTN1, ADAMTSL1, AHI1, AKR1C1, ALDH7A1, ALG5, ANK1, ANKH, ANKRD36C, ANTXR2, ANXA6, AP2B1, ARHGAP10, ATP6V1C1, B3GLCT, BDH1, C2CD2, C4orf36, CABIN1, CAMTA1, CCDC126, CCDC138, CCDC80, CCDC93,
CEP128, CEP44, CIBAR1, COBLL1, COL15A1, COMMD1, COPA, CPS1, CRACD, CTNNBL1, CWF19L1, DDIT4L, DDX10, DIP2C, DOCK2, DOP1A, DRAM1, DROSHA, DYRK3, EBF1, EDIL3, EIF2AK2, EIF4G3, ELP4, ERCC6L2,
FAHD2A, FAHD2B, FAM241A, FANCM, FAXC, FBXL17, FGF1, FLRT2, FOCAD, GBP1, GDPD5, GINM1, GLIPR1, GLOD4, GNPNAT1, GPAM, GSTM4, GUCY1B1, GYS1, HDAC8, HEBP1, IARS1, IL1RAP, IMMP1L, ITFG1,
ITGB5, JAK2, JPX, KCNK2, KIF14, KMT2C, LANCL2, LARS1, LGR4, LINC01204, LINC01278, LOC102723728, LPAR4, LRBA, LRIG1, LRP1B, LRP8, LSAMP, LYPD6B, MALT1, MAN1A1, MANBA, MAP2, MAP4K5, MED21,
METTL15, METTL3, MICU3, MLPH, MMP16, MPDZ, MTFR1, MYO9A, MYPN, NAA35, NEDD4, NNT, NOMO1, NR3C1, NSMCE1, NUAK2, NUBPL, NUP35, P3H2, PABIR2, PCBD2, PCCA, PCDH10, PCDH7, PCDHGA9,
PCDHGB4, PDGFD, PEX26, PHF20, PHKB, PI4KB, PIKFYVE, PLEKHA6, PNPT1, POLR3F, POU2F1, PPP3CA, PPP4R2, PRKG1, PRUNE2, PVR, RAD54B, RAP1GDS1, RNF145, RNFT2, RSU1, SDHAF2, SEMA7A, SENP2, SENP7,
SERINC5, SGCD, SH3BP4, SLC25A16, SLC31A1, SLC7A14, SORD, SPAG1, SRBD1, STIMATE, STIMATE-MUSTN1, STK3, TAF3, TANC2, TBC1D1, TBC1D12, TBC1D19, TBL1XR1, TECPR2, TENT5A, TFPI, TMEM117, TMEM164, TNIK, TTLL5,
TXNRD1, TYW1, UBE2E2, UGGT1, UNC13B, USP30, VRK2, WNK1, ZHX1-C8orf76, ZMYM4, ZNF521
